Gene set: Investigate Regulated Casz1 Rd GSE126146 1
Species: Homo sapiens
Database: Enrichr library RNAseq Automatic GEO Signatures Human
Study: GSE126146
Set type: genes differentially expressed between conditions of a GEO RNA-seq study

Up-regulated or higher (250):
ABCA3, ABCA7, ABR, ACAN, ACSL1, ACTG1, ACTN4, ADAMTS14, ADAMTSL2, ADGRB1, AGT, AK4, ALG10B, ALK, AMPD3, ANGPT2, ANXA11, AP4M1, APOC1, ARID5A, ARL4C, ARMCX3, ASB2, ASB5, ASIC1,
ATP6V0A4, B4GALNT3, BCKDHB, BEND3P3, BNIP3, BTG1, BTG2, C1orf105, C3orf70, CABP7, CACNA1B, CASZ1, CCDC121, CCND3, CD300C, CD63, CDH13, CDK18, CDYL, CERS1, CHADL, CHN2, CHPF, CHRD, CHRNA1,
CILP2, CIMAP3, CMTR2, CNN1, CORO2A, CORO7, CPT1C, CRABP2, CRACR2B, CREG1, DDIT4, DDR1, DEPP1, DLK2, DMBT1, DPYSL4, DRD2, DUSP26, DUSP5, EDN2, EHD4, FAAP100, FABP3, FGD3, FGL2,
FITM1, FLVCR2, FLYWCH2, FMN1, FOXO4, FRMD3, FRMPD1, FUT8, GALNT15, GIPC3, GMIP, GPBAR1, GPR142, GYPC, HAP1, HIP1R, HMOX2, HOMER3, HPCAL1, HR, HRH3, HSPG2, HTRA1, IGFBP4, IGFBP5,
INA, INKA2, JAG2, JUP, KCNF1, KCNK5, KIAA1191, KIF19, KIF1A, KIFAP3, KLHL29, KRT18, KRT75, LAPTM5, LARGE1, LCTL, LDLRAD3, LIMK2, LLGL2, LPAR2, MAN2A2, MAP6D1, MAPK8IP3, MCC, MEGF10,
METRN, METTL5, MME, MOAP1, MOG, MXRA7, MYH7, MYLK, MYO7A, N4BP2L1, NCAM1, NDRG1, NEU1, NEURL1, NFATC3, NOSIP, NPC1, NPHP1, NPTXR, OBSL1, OMA1, PACC1, PADI3, PANK1, PAPPA2,
PARD6B, PDE2A, PDLIM3, PDLIM7, PFKFB3, PIK3AP1, PISD, PLA2G4D, PLAAT3, PLAU, PLPP3, PLPP7, PLPPR2, PNRC1, POPDC1, PPP1R3C, PREX1, PRF1, PRXL2A, PTGDS, PTH1R, PTP4A3, PTPN5, PTPRF, PTPRU,
PVALB, PYGM, RASA4, RASL10A, RBM20, RBP1, RGR, RGS16, RGS8, RIMS3, RIMS4, RNASET2, RORC, RP5-1187M17.10, RRAGD, RUBCNL, S100A1, S100A13, SCARB1, SCHIP1, SCN5A, SDC4, SEMA7A, SEPTIN4, SERINC2,
SIPA1, SIX1, SLC31A2, SLC35D1, SLC36A1, SLC4A11, SLC7A7, SLF2, SMOC1, SMTNL1, SNHG33, SOX13, SPECC1, ST3GAL5, STC2, STK17A, SYNM, SYPL2, SYT7, TACC2, TBC1D24, TDRKH, TENT5A, TIPE3, TJAP1,
TMCC3, TMEM205, TNFRSF12A, TNNT1, TRIM62, TRIM7, TSC22D3, TSPAN15, TULP4, UNC5B, VASP, VGF, VKORC1, VSIG8, VSTM4, WWC3, XPNPEP1, ZDHHC22, ZDHHC9, ZEB1, ZMAT3, ZMYM2, ZNF438, ZNF521, ZNF750

Down-regulated or lower (250):
LGALS3BP, PIK3R3, TRIP13, LAYN, TTK, IFIH1, NDC80, PEG10, KIF14, PRKD1, RNF144A, GNG11, P3H1, H2AC19, EPAS1, CDCA2, H1-1, H2AC12, CKS2, ADCY7, E2F7, PLXNB2, PCDHGA4, NFIX, GAREM1,
LAMB1, H2AC16, IFT25, COL4A1, DLGAP5, DAB2IP, SAMD5, H2AC13, NTN4, MBNL3, KNL1, RFFL, GPX8, H2AC1, ZFP36L2, STING1, H2AC14, LIFR, MAN2A1, H2BC5, SLC40A1, PLEKHH2, HEG1, LRRC1, INCENP,
RGMA, SMC2, BTN3A3, KPNA2, TPX2, KIF2C, CIT, BIRC5, BRCA1, EMP1, ARHGAP18, CCNF, AKNA, H2BC18, CENPA, ANXA1, DEPDC1B, IFI16, ITGB3BP, ADAM23, SMC4, CDKN2C, KIF20A, SKA3, ARHGAP21,
EPHA7, CBX5, RASSF5, FAR2, PLK1, E2F2, DDR2, VCAN, FAM171B, STOM, USP54, SLC38A1, DOCK10, SGO2, TCF4, SLC2A3, E2F8, SYT1, IFITM3, SEC24D, NOTCH2, TMPO, RBMS3, ESPL1, TAB3,
SEMA3E, H3C11, SLC27A1, GJA1, ARHGAP11A, TXNDC16, LIMCH1, CCND2, ARHGAP26, CFH, ALPK1, ARFGEF3, SLC20A2, NUDT1, CBX2, H2BC14, RND3, UBE2S, GUCY1A2, CIP2A, APP, NCAPD2, MOXD1, KCTD12, LRR1,
ASPM, SLC38A2, ADAMTS15, EPB41L4A, PTTG1, SACK1D, TES, CHN1, DEPDC1, CENPE, PPP1R9A, HOXC6, FOXM1, COBLL1, CDKN3, GPR161, ELOVL5, KIRREL1, GDF11, DENND2A, ST8SIA4, GAS2L3, DAB2, ECT2, GASK1B,
PLPP1, PHF19, APAF1, GBP2, TPM4, H2AC21, APOL6, RPS6KA3, C1R, ARL6IP1, CC2D2A, DPYD, SYNE3, PAQR3, MYBL2, CSGALNACT1, SFXN3, HMGB2, NUF2, IFITM1, TRIP6, DMD, HJURP, HSP90B1, H3C1,
PRR11, FZD4, CENPF, DYNC1I1, H2BC1, LPCAT1, COL3A1, BICC1, TIMP3, CBLN2, BUB1, TANC2, FBN2, IFIT2, JADE2, C5orf34, NCAPD3, CLU, FLNA, PARP9, LRFN5, PMP22, CCNA2, CDC20, CHRM3,
VIM, EMB, RTL5, TCEAL9, MRPL35, LGR5, COL12A1, MAPRE2, H1-6, SH3BGRL, KIF11, COL1A2, NFKBIZ, SAPCD2, CENPH, VCAM1, NAAA, PARP15, FBXO5, H3C10, IFITM2, SCARA3, MSTN, H2BC6, PCDH18,
MKI67, CCNB1, CNRIP1, ARHGAP15, FSTL1, MDC1, GBE1, CDCA7, CHST8, G6PD, H3C12, ERCC6L, H3C13, CDCA5, KIF16B, SERPINE2, SHISA5, NUSAP1, HMMR, PTGR3, NAV3, MAP4K4, MARCKS, SCN9A, SLC44A1
